PF-04457845
Homo sapiens, Enrichr library LINCS L1000 Chem Pert Consensus Sigs

Set type: genes differentially expressed after treatment with a drug or compound
Resource: https://maayanlab.cloud/sigcom-lincs/#/Download

Up-regulated or higher (244):
TAC1, SCGB1D2, PDGFRL, REEP1, CREB1, NR2F6, DGKD, MATN2, CXCL12, CST1, PRDX2, THAP11, CDH5, POU4F1, ELAC2, DTL, AZGP1, MPZL2, ARNT2, NCAPD3, GOLM1, JCHAIN, TMEM176B, TMEM123, NPY1R,
ANGPTL4, MEOX2, CALML5, PLAAT3, HNRNPR, HEY2, DOCK9, AKAP12, CBX5, NID2, TYMS, ADCY9, BARD1, SLC20A1, ADGRG2, STIMATE, SLC29A1, RTN1, CHN2, RET, SLC2A1, HOXB7, CD58, GSDMB, TMEM255A,
SLC16A1, CACNA2D2, ITIH5, FBXW12, PIEZO2, HOXC6, TENT4A, INSR, MET, KMT2A, POLR3G, LSM5, REV1, STEAP1B, CD320, PNN, RGS5, NLGN4X, PLIN2, CXCL14, LAMA4, CD36, SCD5, VAMP1, CA2,
TFAP2C, CSGALNACT1, ELOVL4, PIK3C2B, CASP10, SMARCC2, PAN2, ARHGDIB, GSPT2, HNRNPA1, FABP4, MGLL, NID1, PQBP1, SMC1A, AGTR1, ARID1A, MID1IP1, LEF1, ZNF395, PPFIBP2, EEF1A2, CCL19, G0S2, LAMP5,
ZEB1, RAPGEF5, OPHN1, NES, DCLK1, ASRGL1, FKBP4, NEFH, NOTCH2NLA, ASXL2, BGN, NAV2, PAFAH1B1, HOMER2, HAUS2, AEBP1, JAM3, GTPBP8, HSPG2, FOXJ3, C2CD2, USP6NL, SOBP, GNMT, VEGFA,
MCAM, SV2C, PLCXD1, CELSR1, LRP4, CDC20, SEMA6A, JADE3, PTS, CRIP1, PTPRZ1, DDX10, PDGFD, APOD, PGF, ITSN2, PBX3, EPHB2, CD40, NFE2L3, ARMCX2, PIP, TCF7L1, AMDHD2, MTHFD1,
FRY, SCUBE2, NELL2, DNAJA3, HOXB6, CEMIP2, TRIM9, PPARG, CTBP2, OSBPL10, PRKCH, PSAT1, TRIB3, EXT1, ITM2C, CFH, SLC38A1, MME, RFX5, C7, TM9SF3, GAREM1, MYH10, SCGB2A1, PRPF4,
ADAM23, TCN1, HELLS, PAX5, EXOC7, LMO2, PKP2, MELK, HOXC10, CADM1, EHD3, FABP5, NVL, WDR6, MAOB, UCP2, VLDLR, ZHX2, TPD52, FRZB, SCGB2A2, CD93, ORC1, NRN1, FGFR1,
HBB, RTN2, FZD10, MTUS1, SHC1, ADGRL2, CCP110, FAM13A, CCN3, FASN, NOLC1, TRAF5, CHN1, HOXB2, ARG2, CCDC86, DYNC1H1, PTCH1, SCG5, DUSP6, VWF, MFAP2, PPP1R13B, NUCKS1, ITPRID2,
BANK1, CHST15, SYBU, NTRK2, SYT1, LGALS3BP, CDS2, NUCLEOLIN, SPOCK1, DEGS1, PTPN3, LONP2, MSANTD2, PKIA, ABCC5, TOP2A, PRKAR2B, OLFML2A, SASH1

Down-regulated or lower (239):
PRR7, HES1, SSR3, NPC2, KRT7, TNFRSF12A, PRMT1, COQ8A, IFITM1, KRT5, SLC39A4, RRAS, PENK, EMP3, HOPX, MMP12, F3, TYRP1, PFN1, RANBP9, PLPP3, R3HDM4, CRIM1, SERPINB1, GABARAPL2,
CYBB, TNFRSF11B, NPR3, DUSP1, LAMP3, SFTPA2, KRT19, RGS1, TSPO, MS4A4A, ID2, FST, HPGDS, RHOB, RNF167, KLF10, MAP1LC3B, PFN2, CLU, FXYD3, ARRB2, COG7, CNN1, PTP4A1, IFI6,
EPCAM, GADD45B, ASCL1, CYBA, GALNT3, GAS6, S100A7, ACTG2, CLDN10, TGM2, CD48, GFAP, NT5E, LAPTM4B, MREG, CCK, HERC6, GPX3, LGALS3, CTSB, MEF2C, CD52, TAGLN2, PPIC, ADAM9,
PI3, PHYH, SPINK1, IFIT1, CETN2, AKR7A2, DNAJB9, GALNT12, CXCL3, FOLR1, DHRS2, PDZK1IP1, MMP9, TCFL5, MEIS1, DAB2, REEP5, MICAL2, SERPINI1, ACTB, PMP22, NR4A3, MYL12B, CTNNB1, CXCL2,
LAP3, RARRES1, UBE2S, GSDME, ACTA2, ACOT13, S100A14, DKK1, ODC1, HACD1, DEFB1, CITED2, ISG15, PAPSS1, TOX3, S100A8, DRAM1, DLST, TSPAN4, STK26, TNFAIP3, PERP, TUBA1A, IFI44L, MGAM,
DSP, WASHC4, PPP1CA, GNG11, SMURF2, VAMP8, KRT8, PALLD, CIAO2B, TMEM160, FUCA1, SOX9, AQP4, TNFSF13, TNIP1, RBM47, GNAS, FTH1, ATP6V1F, IDI1, TUBB2A, TMOD1, RNASE1, FGFR3, JUNB,
GNA11, VSIG4, HP, GSTZ1, SPINT2, AP1S1, TRIM24, EFNB2, CRYL1, PKM, F8, CCL18, RAB11FIP1, CD69, CD84, PLAUR, VRK3, HERPUD1, UBL5, MRPS12, BAMBI, TACSTD2, G6PD, AREG, SLC27A2,
SAT1, CAPG, AK1, CLDN7, CEACAM6, KDELR1, LMO4, TPSB2, ACOT9, GLUL, E2F2, NLRP2, YPEL5, CPA3, LSM1, PVALB, GUK1, TMEM187, HERC5, MAPKAPK5, SERPINA3, ANGPT1, TMEM14B, HSPB1, TM4SF1,
MMP19, DUSP2, CYP1B1, ADAMTS1, DNMT3A, NEU1, SRC, AK4, S100A10, TPSAB1, SSR4, MSMO1, CD59, PSMD10, ARID5B, CDKN1A, SPP1, CHI3L1, PAMR1, AFP, APOC2, TRAPPC3, EIF1AY, IL1RN, RAMP1,
IL7R, METRN, THBS1, CXCL8, S100A2, POSTN, SCRG1, ERBB4, ATF3, MYLK, ANO10, CYFIP1, MYH11, MUC1
